Organism: Homo sapiens
Source: Harmonizome dataset NIBR DRUG-seq U2OS MoA Box Gene Expression Profiles
Set type: drug perturbation
Association: gene-drug perturbation associations by differential expression of gene following drug perturbation
Measurement: gene expression by RNA-seq

Increased expression (24):
- ROMO1 (reactive oxygen species modulator 1)
- APRT (adenine phosphoribosyltransferase)
- RPL35 (ribosomal protein L35)
- COX5B (cytochrome c oxidase subunit 5B)
- RPLP2 (ribosomal protein lateral stalk subunit P2)
- FAU (FAU ubiquitin like and ribosomal protein S30 fusion)
- CDC20 (cell division cycle 20)
- NME1 (NME/NM23 nucleoside diphosphate kinase 1)
- S100A9 (S100 calcium binding protein A9)
- BLVRB (biliverdin reductase B)
- NDUFA3 (NADH:ubiquinone oxidoreductase subunit A3)
- S100A6 (S100 calcium binding protein A6)
- CD300LB (CD300 molecule like family member b)
- LSM7 (LSM7 homolog, U6 small nuclear RNA and mRNA degradation associated)
- UBC (ubiquitin C)
- RPS15 (ribosomal protein S15)
- POP7 (POP7 ribonuclease P/MRP subunit)
- DDTL (D-dopachrome tautomerase like)
- C19orf33 (chromosome 19 open reading frame 33)
- UBB (ubiquitin B)
- SSR4 (signal sequence receptor subunit 4)
- UQCR11 (ubiquinol-cytochrome c reductase, complex III subunit XI)
- MRPL41 (mitochondrial ribosomal protein L41)
- PPY (pancreatic polypeptide)

Decreased expression (1):
PBX1

Set: AB-00-VH52_1uM
Dose=1uM, 1-Methylcyclopropyl 4-(((5-(4-(((1-methylazetidin-3-yl)methyl)sulfonyl)-2-oxopiperazin-1-yl)pyrazin-2-yl)oxy)methyl)piperidine-1-carboxylate targeting GPR119 (Novartis, 66904955)
Link: https://pubchem.ncbi.nlm.nih.gov/compound/66904955
